Organism: Homo sapiens
Source: Harmonizome dataset LINCS L1000 CMAP CRISPR Knockout Consensus Signatures
Set type: gene perturbation
Association: gene-gene associations by differential expression of gene A following perturbation of gene B
Measurement: gene expression by L1000 assay

Increased expression (250):
S100A7, ISG15, IFIT1, IFI6, MYBPC1, H2BC5, IFIT3, HPGD, PI3, DAXX, RSAD2, RAMP1, TCEAL9, IFI44L, PON2, BAMBI, SAT1, COL5A2, DEFB1, RAB11FIP1, MT2A, OASL, MMP11, HERC5, ISG20,
COG7, GNAS, H2AC6, TNNT1, CEACAM7, TUBB2A, ASS1, MT1E, CASP7, CLDN10, PPIC, BTBD3, ASPN, HERPUD1, HSPB1, HSPH1, TPBG, TMEM45A, CEACAM5, ATF3, GRAMD2B, SESN1, SLC6A14, FZD6, TP53I3,
DNAJB9, ABHD4, CA4, MT1H, PRKAR2B, IFI27, BTG3, RAB9A, TPD52, FABP5, C1QTNF3, COX5B, LMO2, ATP6V1H, LOXL2, H1-2, CHMP5, CLDND1, MT1G, POSTN, MAP1LC3B, OAS1, SLPI, EOLA1, HSD11B2,
HERC6, GPR137B, LRRC17, EDN3, GOLGA8A, CDKN2C, TNFSF10, CETN2, DEFB4A, TIMM22, SPON1, HBP1, LRRC15, UCHL1, OAS3, ID3, MDK, F2RL1, TMSB15A, TUBA1A, STK10, GAS1, RXYLT1, SEMA3C, HOXA5,
CLDN8, EOLA2, TSPAN3, LRIF1, CEMIP, TSPAN6, CHMP1B, MX1, PIGP, MOB4, ADM, CXCR4, MYL12A, IFITM1, IFIT2, SPATS2L, OSBPL2, TMEM59, FGF9, FBXO21, NDUFA8, ITGAV, CRK, COL5A1, CCNE2,
IMPA1, NCK1, CDKN1C, JAM2, DMTF1, GRB7, DNAJA2, IFIH1, RTN2, WLS, PIGG, SIK1, SAMD9, ATP6V1C1, MT1F, ATP6V1G1, CLEC2B, RCN2, MICB, PADI2, THBS1, PIN1, PPP1R16B, MT1HL1, FABP4,
RPS27L, MAGT1, BDH2, MICA, CLCA4, SH3BGR, ATP6V1D, SLC30A1, SEL1L3, CD55, ECM2, ZG16, LAMP3, CXCL14, MCOLN1, RIGI, SAR1B, SKAP2, LIMS1, UBE2B, ABHD17B, FGFR3, MFAP1, TIMM8B, GTF2H3,
ANXA5, GOLM1, TDP2, GSN, SRP14, UBFD1, S100A9, CASP2, MXI1, MOSPD1, TM7SF2, IFT25, CRIP2, ELOVL2, CHSY1, VPS35, ABLIM1, PDHX, NPTX2, ACTA2, OAS2, MT1X, ANXA1, EEF1A2, GABARAPL2,
DHRS9, CREM, FAM3C, CCDC90B, DKK1, CFAP20, CCNG2, HOXB7, CDKN1A, TMEM50B, WARS1, ROBO1, OCRL, TDRD7, CD200, ADIRF, SLC26A3, IRF7, BEX4, SNAP25, PRKCH, CARD8, NR4A2, GOLT1B, TMEM140,
PSMA6, GGH, GHITM, ZNF652, C11orf58, CEACAM6, CIAO2B, ERP44, CPE, CHN1, MINDY1, SP100, SERPINB9, NDUFB5, H2BC12, SIRT3, DCN, LYPD3, CRABP2, IL10RB, EIF5, CYB5R4, ACKR3, ATP1B3, EAF2

Decreased expression (250):
GPX3, SLC3A1, NELL1, LTF, CDC20, PMM2, LMNB1, GATAD2A, PIK3R1, HAS2, MSL2, HMGCS1, IGFBP1, RNF130, TGFBI, AUTS2, GRB14, FBXO11, MAP7, LYZ, CXCL1, DDR2, NBPF10, SPRED2, ARID1A,
AMD1, SORL1, HNRNPA0, BCHE, SCUBE2, PLIN2, LGR5, SRRM2, WASHC4, APOD, COPS7A, CTSZ, TBL1X, KLK11, PRPF19, RXRA, SCG5, UGDH, NUCKS1, TFPI2, PRG2, MS4A3, ANP32E, LMNB2, IGFBP4,
SLCO1B3, HMOX1, NR5A1, NAV2, C7, SLIT2, DDX39A, RAD23A, TAF15, RAPSN, MAZ, CNPY3, RAD23B, DLGAP5, BRD4, MYC, ZFP36L1, CCND2, ARHGDIB, TIMP1, DLST, CD302, SLC27A3, LTBP2, ACSL1,
PYCR1, IL7R, EN1, SLC37A4, YARS1, GSTA1, SETBP1, SERPINB2, XIC, ALDH2, ENO2, PTBP1, ZMIZ1, MRPS2, MAOA, TNS1, KHSRP, YLPM1, AGT, TIMM9, CIT, AGAP1, GPSM2, SEPTIN9, METTL1,
LBR, EGR1, SFPQ, NEAT1, TNC, ETS1, CYP2B6, SYNE2, CCL19, NOTCH2, PHB2, INSIG1, TRIM2, PRDX2, LPXN, KIF20A, PMF1, CD9, AOX1, SMTN, FBLN5, INPP5A, SPEN, SF3A2, GLUL,
EIF4G1, FASN, SNCA, SUV39H1, HP, C6, LRP5, PRUNE2, MDC1, ENC1, KBTBD11, HLA-DPA1, SERINC5, STEAP3, BCAT2, LEF1, GTSE1, TRIM28, HDGF, PPP1R14B, FOXM1, PDGFRA, FXYD5, KIF4A, RRBP1,
H1-0, GABBR1, CD44, RABGAP1L, RIPK4, AHSP, CACNA2D2, NAA15, NPM3, GAB2, C2CD5, FKBP11, ZHX2, EML4, APOA1, CXCL3, GAL, MFHAS1, KRT15, DLK1, GAPDH, LGALS3, VPS51, RERE, ID4,
NOVA1, MYL9, SUN2, GAREM1, TLN1, PHF1, DNMT1, SORBS2, FMO2, GNA11, TIMELESS, HNRNPA3, CCL2, TMEM176B, RNASE2, ALDH3A1, GRIA2, TPSAB1, MID1IP1, DVL1, MACROD1, ARHGEF10, PDZD8, PTP4A2, HBB,
FRS2, CCDC47, CTDNEP1, SLC22A3, KCTD12, APMAP, KAT5, SNRPA, GALNT3, APH1A, ABCC3, HNRNPH3, CTSH, SLC24A3, NCAPH, TCERG1, WWC3, PCGF2, CSK, PLK1, MSH6, PON3, BCL7B, ERP29, S100A12,
IMPA2, FGB, S100A6, FTH1, PSMF1, TASP1, YAP1, KRT14, LPAR2, NDRG1, HNRNPUL1, ARSJ, SMARCA4, CXCL2, LIG1, SPRY2, ERBB2, AKR1C2, F12, CDCA3, ZNF574, DDAH1, SLC23A2, PPRC1, PATZ1

Gene list: GPN1
GPN-loop GTPase 1. This gene encodes a guanosine triphosphatase enzyme. The encoded protein may play a role in DNA repair and may function in activation of transcription. Alternatively spliced transcript variants have been described. [provided by RefSeq, Feb 2009] (NCBI Entrez Gene Database, 11321)
Link: https://ncbi.nlm.nih.gov/gene/11321
